Organism: Mus musculus
Source: Enrichr library RNAseq Automatic GEO Signatures Mouse
Set type: genes differentially expressed between conditions of a GEO RNA-seq study

Up-regulated or higher (249):
Stc2, Lmx1b, Anxa2, Fbxw17, Raly, Nutf2-ps1, Enho, Ap2s1, Krt7, Tmem97, Ccnf, Cenpn, Gcnt4, Itih2, Pcdhac2, Irx1, Incenp, Tgm2, Cutal, Sec22b, Qsox1, Wfdc21, Foxm1, Aurkb, Krt18,
Cdk18, Lcn2, Cenps, Cacna1g, Necap2, Hs3st6, Ccna2, Kcnj14, Commd1, Nedd8, Cd320, Ctsd, Csk, Cdca7l, Ccdc162, H2bc4, Kntc1, Lpin2, Etv4, Troap, E2f1, Ngfr, Tox3, Tlcd2, Ran,
Cd164, Orm3, Areg, Top2a, S100a11, Slco2a1, Vangl1, Tox2, Slc5a5, Ttc39a, Dgki, Cdca2, Rad51, Chst2, Ptn, Fhip1a, RP23-145I16.3, Cyp3a57, Kctd4, Tuba1a, H2bc6, Cldn6, Csn3, Cenpm, Ube2s,
Haus7, Krt19, Igfbp6, Lamb3, Slc44a4, Cemip2, Il17b, Tlcd4, Mrps6, Mboat1, Dcakd, Atp5mc3, Spdef, Zbtb8a, Prr15l, Tubb5, Spon1, Dpysl5, Anln, Cuedc1, Tspan1, Fxyd2, Cfap144, Folr1, Adamts19,
Papln, Plk1, Cks2, Oxtr, Cited1, Unc119, Pgr, Tprn, Vars1, Gm16485, Asf1b, Trabd2b, Dynlrb1, Slc35f3, Emid1, Tpx2, Adamts18, Spon2, Orm1, Zfp664, Prc1, Col16a1, Cldn7, Kcnk1, Pkp2,
Cks1b, Mfge8, Dmbt1, Sumo3, Ropn1l, Arhgef39, Bub3, Aqp5, Nptx1, Sae1, H4c9, Rbm20, Nrxn3, Pkmyt1, Vipr1, Wfdc12, Cxcl15, Ccdc92, Amd1, Tfcp2l1, Racgap1, Plekhg4, B3gnt7, Tacc3, Krt8,
Tnfrsf12a, Slc4a2, Ssr2, Igfbp2, Psat1, Begain, Vill, Kif20a, Foxp4, Gm15428, Mlph, Nxph3, Tead2, Ttk, 2700099C18Rik, Pls1, Cystm1, Prelid1, Cd164l2, Iqgap3, Col9a3, Lamc2, Blvra, Dtl, Slc12a2,
Il4ra, Tes, Ppia, Tmc4, Nuf2, Egr2, Wfdc2, Gipc2, Spdl1, Trim9, Ap1s1, Maged1, Plekhh1, Agps, Itga3, Apex1, Xkr5, Eln, Aurka, Tmprss2, Xtbd1, Pmf1, Kif23, Col7a1, Stac2,
Padi2, Lipg, Col9a2, Plod2, Lgals1, Ido1, Rpa2, Dnai1, Col9a1, Cracdl, Tmed3, Thsd4, Cldn3, G6pdx, Akr1a1, Galns, Pxylp1, Crabp1, Foxa1, Lctl, Cdh24, Hpca, Calm3, R3hdml, Gemin7,
Cenpi, Ska1, Knstrn, Kif18b, Prrx2, Ip6k2, Depdc1b, Chka, Mbd3, Tm7sf2, Itpripl1, Clta, Gm13461, Cttn, Pimreg, Greb1, Fer1l4, Rasgrf1, Alx4, Tmem254, Elapor1, Cbr2, Pwwp3b, Dkkl1

Down-regulated or lower (250):
0610030E20Rik, Abca8a, Abca8b, Abhd18, Abi3bp, Acad10, Acad11, Acadsb, Ace, Acot2, Acsm3, Acvr2a, Adamtsl3, Adamtsl4, Adcy9, Adss1, Aebp1, Afdn, Agmo, Ahnak2, AI429214, Akap1, Aldh6a1, Angpt1, Ankrd50,
Ap5m1, Apba1, Apbb2, Arhgap29, Arhgap32, Arid2, Arnt, Asb13, Atad1, Atf2, Atp11c, AW549877, Azi2, Bmp6, C1ra, C1s1, C1s2, C2, Cadm3, Card10, Cbx7, Ccni, Ccpg1, Cdh2, Cdk6,
Cdkn1c, Celf2, Cep68, Ces1d, Ces1f, Chrdl1, Clasp2, Col6a6, Coq8a, Coro6, Cpa3, Crybg3, Ctsf, Ctsk, Cyp11a1, Cys1, Dact1, Dbt, Ddhd1, Ddr2, Dkk2, Dmd, Dnajc28, Dpy19l4, Dpyd,
Dram2, Duox2, Ebf1, Ebf2, Ecm2, Efemp1, Efnb2, Etfa, Fbxl12, Fbxo3, Fcho2, Fgl2, Flt3l, Fmnl2, Fosl1, Fut8, Gab1, Gabpa, Gm19065, Gm42927, Gm44578, Gnal, Gpc3, Gstt2, H2-M3,
Hltf, Hmcn2, Hoxa3, Hoxa5, Hpgd, Hyal1, Igfbp3, Igfbp5, Il1rap, Ildr2, Ing3, Irak1bp1, Itga11, Itgbl1, Itpka, Jarid2, Kbtbd2, Kctd12, Kctd19, Kdm1b, Kdm7a, Kmt2c, Kmt2e, Kyat3, Las1l,
LHFP, Lrrc36, Lrrc4, Luc7l2, Mamld1, Marchf7, Marchf8, Mcc, Mcpt4, Mdfic2, Mitf, Mmp11, Mrgprx2, Ms4a2, Msi2, Mtm1, Nadk2, Nat8f3, Nbeal1, Ncoa7, Nfia, Nhlrc2, Ninl, Nova1, Nox4,
Nrp1, Ogt, Oplah, Osbp2, Osbpl1a, P2ry1, Pamr1, Papss2, Pcmtd1, Pcmtd2, Pcolce2, Pcsk6, Pde3a, Peg3, Pid1, Pik3r3, Pla2g2d, Plce1, Plgrkt, Ccn3, Podn, Ppa1, Ppm1b, Ppm1k, Ppm1l,
Ppp4r4, Prdm8, Prex2, Prickle3, Prkag2, Prkar2b, Ptpn4, Qpct, Rab11fip2, Raph1, Rgs2, Rgs3, Rictor, Rnf152, Rnpc3, Rrm2b, Rusc1, Scn3b, Sec63, Selenbp1, Sema6a, Serping1, Aig1, Sfrp2, Sh3bp5,
Sh3pxd2a, She, Sirt1, Slc16a2, Slc16a7, Slc18a2, Slc1a3, Slc26a10, Slc28a2, Slc6a7, Slit3, Slitrk4, Smad5, Snapc3, Snx18, Son, Ssbp3, Stxbp5, Sun1, Taf4, Tbc1d4, Tek, Timm21, Tjp1, Tll1,
Tmem106b, Tmem64, Tmem65, Tmem94, Tmtc2, Tnxb, Tppp, Tpsb2, Trim12c, U2surp, Ucp3, Ufl1, Usp33, Vgll4, Zcchc7, Zdhhc17, Zfand6, Zfp280c, Zfp317, Zfp36l1, Zfp68, Zfp729a, Zfp748, Zfp943, Zim1

Gene set: Estrogen-Independent Dietary Conjugated Linoleic GSE94121 2
Study: GSE94121
